Organism: Homo sapiens
Source: Harmonizome dataset Carcinogenome Chemical Perturbation Carcinogenicity Signatures
Set type: small molecule perturbation
Association: gene-small molecule perturbation associations by differential expression of gene following small molecule perturbation
Measurement: gene expression by L1000 assay

Increased expression (112):
WIF1, TIPARP, IER3, PNKP, CCP110, IL1A, POLD4, KDM5A, DDX42, TMBIM1, PRH1, KCTD5, TLCD3A, HSD17B1, AMDHD2, GLRX, STATH, VAT1, DRAP1, KRT24, CRCT1, SQSTM1, HCFC2, UPP1, MUC7,
GCC2, WDR47, MKLN1, PPARG, TSPAN13, RAP1GAP2, IFI35, DUSP5, TMEM40, GPX7, WDR44, FAM131A, PRSS3, IL13RA2, DYNLT3, CTSE, PYGB, LMBR1L, IL22RA1, GALC, LOC124907782, PCOLCE2, CGB8, SAMD9, GAK,
KRT34, TXNRD1, KIAA0232, CTSL, TRIP12, SLC35F5, SLC35F6, ATP6V0E1, CALCOCO1, SERPINB2, NRIP1, CHPF2, ORMDL2, HBEGF, HMGA2, PNMA8A, CCDC93, ANKRA2, COPZ2, FHL2, WNK1, MGLL, NECTIN4, TIMP2, ZFP36,
PLTP, GFPT1, CDHR2, SERPINE1, GSK3B, PTK6, SPON2, CPEB1, ARL14, GARS1, NDN, FOSL1, NUDT19, HTN1, RGS2, PLK3, GALT, VPS37B, FMOD, KIF16B, TBC1D19, ZMYM2, ST3GAL5, PLAUR, SMAGP,
ZDHHC11B, CAPN6, STEAP1B, APOBEC3F, FUT5, MEAK7, GABARAPL1, LY96, ATP6V1E1, FKBP11, WDR19, SLC25A16

Decreased expression (92):
S100A8 MSMO1 ENOPH1 PLK2 G3BP1 SNX7 CDC20 RBMX COG2 CCNB2 TOP2A PUF60 TARBP1 BIRC5 PLK1 NGRN CDK1 UTP18 ISOC1 HMGCS1 CTCF YME1L1 H2AX DERA NASP
TRMT5 PDSS1 ASB13 CRK HNRNPM SNRPA ANKRD28 PRR15L PIMREG MELK APEX1 HMGN2 TMX1 NCK1 MCM7 KIF20A CHMP4B NUSAP1 F2R ADGRA3 ADSL DEK H2AZ1 HSD17B7 PHF10
AGPAT5 CREG1 WAC MYBL2 ITFG1 SCAP DDIT4 UBE2C TPX2 CCNB1IP1 NEK2 TP53 GINS2 SLC1A3 CCNA2 RIDA SNRPE PBK KIF18B PRMT5 FADS2 MTPAP DDX6 RAD51C CCT7
KIF14 HNRNPA2B1 ALDH7A1 LDAH ANKRD10 FANCC PPID EXOSC8 PSRC1 MBNL2 MATR3 SEPHS1 PDLIM1 CDKN3 OIP5 ASF1B MIS12

Gene set: CRCGN015_MCF10A_48H:B11
sulfuric acid compound with 2-methyl-1,4-benzenediamine (1:1) 33.45 um perturbation at 48 h in MCF10A (Carcinogenome)
